Organism: Homo sapiens
Source: Enrichr library L1000 Kinase and GPCR Perturbations
Set type: genes differentially expressed after knockdown, knockout, mutation or overexpression of the named gene
Resource: https://clue.io/

Up-regulated or higher (300):
AAK1, ABT1, ACADSB, ACE, ACVR1B, ADAM22, ADAMTS7, ADAT1, ADPRH, ADRA1A, ADRB1, AFF3, AKIRIN2-AS1, ALX3, ANAPC13, ANKS1B, ANP32A-IT1, ARL4C, ASCL2, ASMTL-AS1, ATP2B3, ATP6V0B, ATXN7L1, AVPR1A, B3GALT1,
B4GALT1, BBS9, BTRC, C1QL1, C2CD2L, C3orf36, CACNB2, CALML3, CDH7, CDK13, CDKL1, CFAP46, CHRNA3, CHRNA4, CIITA, CLCNKB, CLDN17, CLTA, CLTC, CNTLN, COG4, COL19A1, CPLANE2, CRHR2, CROCC,
CSNK1A1, CST8, CTIF, DBH, DBT, DCLK2, DCTN5, DENND2D, DEPDC5, DGKI, DNASE1, DRD2, DRD3, ECEL1, EIF4E2, ELMO2, EPHA5, EPHB1, EPM2A, ERC1, EVI5, FGF23, FKBPL, FLJ20712, FSCN2,
GATA2, GBX1, GCK, GDF11, GFOD2, GGA2, GJA5, GNAT3, GOLGA6A, GOLGA8G, GPR39, GPR45, GPR50, GRIA4, GTPBP3, GUCY1A2, GUCY1B2, GUCY2D, GUCY2F, GUK1, H4C7, HCN4, HCRTR1, HES2, HIGD1B,
HLA-DOA, HLA-DRB4, HRH2, HSD17B1, HTR7, ICMT, ID2B, IKZF2, IL36R, INTS15, IRS4, ITGB1, ITPR2, KANSL3, KAT6A, KAZALD1, KCNA10, KCNIP2, KCNQ3, KCNQ4, KDM8, KIF26B, KIF5B, KLHL35, KMT2D,
KRT19P2, LATS1, LINC01558, LINC02249, LOC100294145, LOC100506571, LOC284244, LOC400084, LPA, LPAL2, LRRC3, LRRN2, LY6G6E, MAB21L4, MAN1A2, MAP2K5, MBL1P, MC3R, MCF2, MCPH1, MEAK7, MIF, MIP, MON1B, MSH4,
MTERF4, MYL6, MYO7B, N4BP2L2-IT2, NAT8B, NCOA3, NDUFS6, NDUFV1, NECTIN1, NENF, NEUROG3, NF2, NKIRAS2, NKX2-5, NOVA2, NPVF, NPY4R, NRDE2, OR1E1, OR3A1, OR7C1, P2RX1, PACC1, PCDH12, PCDHA3,
PCDHA5, PCDHB1, PCDHGA11, PCNX4, PDE1B, PDE3A, PDE7B, PDX1, PDZD7, PFDN2, PFKFB2, PIGO, PITPNM3, PLA2G15, PLCB2, PLCB3, PMFBP1, POLR1C, POLR2A, POU3F3, PPIA, PPP2R5A, PRDM8, PRIM2, PRLH,
PRMT7, PROZ, PSG1, PTPN21, PVT1, PWAR5, RAE1, RAX, RBPJL, RFX1, RHOBTB2, RIMS3, RNF170, ROBO4, RPAP2, RPL13A, RPL37, RPL39, RPS19, RPS23, RPS3, RPS6KA6, SAMD14, SARDH, SCN1A,
SCN7A, SEC61A1, SEMA3D, SERPINE1, SIGLEC8, SIRT5, SLC12A3, SLC13A2, SLC16A5, SLC18A3, SLC24A1, SLC25A4, SLC37A1, SLC39A2, SLC4A5, SLC7A4, SLIT3, SMAD6, SNTB2, SOS2, SPIN2A, SPTB, STK38, STN1, STRN,
SURF1, TACR1, TBXA2R, TGFB3, THAP3, THAP9, TINAGL1, TK2, TMED1, TMEM33, TMPRSS15, TMSB10, TNKS, TNN, TP53BP1, TREH, TRIM10, TRPM8, TSKS, TTC21B, TTPAL, UBE3A, VPS33A, VPS45, VPS53,
WIPI2, WNT1, WNT2B, WRNIP1, ZC4H2, ZCWPW1, ZFHX2, ZNF154, ZNF205, ZNF205-AS1, ZNF221, ZNF224, ZNF225, ZNF235, ZNF345, ZNF440, ZNF460, ZNF471, ZNF484, ZNF549, ZNF629, ZNF672, ZNF771, ZNF780B, ZSWIM1

Down-regulated or lower (300):
COL5A3, LRRC75B, RPGRIP1, KCNV2, SPRYD7, GLE1, ZBP1, SUV39H1, ZP2, DBP, ARL3, RPS10, TRPA1, AGFG1, EIF5, KRTAP5-9, PNPLA2, AMOT, SLC25A22, IGH, DSCR4, MRPL19, CABP2, PCMT1, MUC8,
SMAD9, KRT37, ARHGDIG, CABP5, B4GALNT1, DIMT1, INPP5E, STAMBPL1, SCAND2P, GRM7, SIGLEC5, LDHB, FBXO41, GJB4, PEX14, MKRN2, RGR, USP27X, ANO2, TRAFD1, ULK4, TMED10, PHGDH, FEV, HAPLN2,
KANK3, MIIP, CDC20, PFKL, OR11A1, IGHG1, MADD, DUSP14, CCDC86, GORASP1, DOCK5, NPY2R, ALDOC, PHF24, ZNF550, KIF24, CCL16, CENPA, LOC729799, FADS1, LRRC37BP1, CSNK1E, KRT38, LOC1720, TRPC7,
BRSK2, BCAP29, ATG12, BCO1, LILRB2, DENND6B, PRAMEF11, G6PC2, DOC2A, KRTAP2-4, HOXC11, ELOA2, NME8, CANX, ABCD4, PTCH2, SHPK, MTMR7, FAM66D, ECH1, OR52A1, SBNO1, P2RX2, NEUROD6, KCNA2,
CD101, ADAM18, MORC1, SLC37A4, OPA1, TP53AIP1, FTSJ1, NCKIPSD, PDGFB, RPS27, OR1A1, BUB1, OXSR1, FOXE3, OCM2, TNNI3K, CROCCP3, SLC5A4, ELK1, AMELY, SDHB, HEXA-AS1, LINC01587, SMIM2, LSS,
VNN2, ERC2-IT1, DIAPH2-AS1, NRF1, TIMELESS, COA1, DLD, GLRA2, DKFZP434A062, RXFP3, SLC8A2, CNKSR2, RPLP0, POLQ, USP49, RPH3A, MED25, PCNA, H4C4, NSUN7, RPL7A, PEMT, BECN1, OTUD7B, LDHAL6B,
CEACAM3, KALRN, U2AF2, USH2A, KIR2DS3, HPCAL4, ZNF143, CEND1, LILRA6, SIRPB1, ZFR2, MTERF3, ALK, C1orf159, AGFG2, SPINT3, TRIM3, SLC6A6, HRH4, MAGEC3, GRIK1, AGK, OR2B6, LOC730227, ARMCX4,
BMP8A, BSN, ADGRV1, SPAM1, FSHR, TSBP1, ART1, NEUROD2, IFNA2, SLC16A3, SLC66A3, MIA2, ZNF212, ILK, LILRA5, GAPDH, PIK3R4, MYCNOS, AAMP, DPF3, HOXA6, LOC100130331, CYLC2, PREX2, GP6,
GRM1, OR2B2, CREBZF, PTPRF, RPS4X, H2AP, POM121L9P, TRMT9B, LGALS13, SLCO1A2, HMMR, VENTXP1, BAIAP3, LILRA1, TROAP, KNL1, IFNA5, CACNG2, LINC01565, GCNT4, GTSE1, UTS2, MASP1, PDC, OR2W1,
CRISP1, TAS2R16, DLGAP1, TAAR3P, SRSF9, OR6A2, PRDM11, AIPL1, INSIG1, CTAGE11P, C13ORF41, FOXN3-AS2, EGFR, RPL9, OR7A5, FOXN1, SRRM1, TSNAXIP1, CHRNB3, MTMR8, GRK6, NUP93, OR10H3, NOC2L, SLC25A21,
KCNJ6, MAGEB3, RPS15A, MAST1, FLOT1, PDE6H, MTHFR, RPS18, BTG4, STK11, PDE6A, TUBG2, DUS4L, ADGRE3, SCN2B, CCT8L2, NFKBIB, CTAGE1, OPRM1, FBXO42, MAT2A, IHH, FGF22, HTR1D, CRKL,
GABRA1, GPR31, IMPG2, RPL21, PMS2P3, PHF8, OR12D3, TBR1, CCNB1, DDX54, PXN, LOC100131298, RPS14, INVS, GRPR, MRNIP, TTLL4, MAPK1IP1L, GLI1, PPBPP2, EZH1, KIR2DS2, IL17A, OR10C1, DTX2P1-UPK3BP1-PMS2P11

Set: NTRK1 knockdown 96h A375
